Lumateperone (tosylate)_A-427
Homo sapiens, Harmonizome dataset Tahoe Therapeutics Tahoe 100M Perturbation Atlas

Lumateperone (tosylate) perturbation in A-427 cell line (Tahoe Therapeutics)

Set type: drug perturbation
Association: gene-drug perturbation associations by differential expression of gene following drug perturbation
Measurement: gene expression by RNA-seq

Increased expression (100):
HSP90AA1 HMGA2 YAP1 ERO1A POTEF INTS6 RRM2 DST HSP90AB1 SEMA3C ADIPOR2 ERC1 PCDH9 CRIM1 SYNE2 WWOX HNRNPH1 PCBP2 CTNNA1 SCD CNOT1 SETD5 ANKS1B DENND5A EXT1
ZSWIM6 PITPNC1 SPTBN1 LPP MBNL1 BBX ETV6 PRELID2 PCM1 HSPA8 TAOK1 ZFAND3 EHBP1 CALR PRIM2 EZH2 MMP16 USP9X LRMDA AGAP1 GBE1 ANK2 WNK1 POLA1 IGF2BP3
CDC42BPA MMS22L KDM6A PRH1 RCOR1 PBX3 SRRM1 RUNX1 TTC3 PIK3R3 NFIB ERBIN HOMER1 HSP90B1 OSBPL8 STAU1 PTGES3 AHRR FAT1 DDX39B SMC4 HSPA9 FAM168A CPNE1 GREB1L
LRBA WDPCP NPM1 KDM4C STAG2 NEK1 RERE RNF213 DENND1A PHACTR4 TBC1D5 CAMSAP2 PAFAH1B1 FHIT EXOC4 IGF2BP2 PRKCE LIMS1 ZCCHC7 EIF5 BNIP3L ANO6 EFNA5 KMT2E GFPT1

Decreased expression (100):
GAPDH VIM AREG SEMA3A TMSB10 MGAT4C CELF2 ZBTB20 TMEM41B ERBB4 BIRC3 EEF2 BCHE SERPINB2 TXNRD1 EGLN1 SLC2A3 LMO7 KRR1 MYL12B RPL26 EIF1 NR5A2 RPS2 MDM2
PHLDA1 STARD4 RPL34 MYL12A CMSS1 RPL5 GNB4 MATR3 DPYD WDR43 RPS24 CLDN1 RPL35A TMEM123 NEK7 CXADR ANKRD12 KLF6 RPS8 KLHL24 ACTG1 RPL4 RPL37A TENM3 NDUFV2
ATP5F1B PPP2R2A RACK1 HNRNPA2B1 MARCHF6 GASK1B TM4SF1 SEC62 LOC112694756 RPLP1 ROCK1 HLA-A CNOT2 NACA AHNAK RB1CC1 RPL11 SLC25A3 RPS15 NCOA6 LARP1 RAB1A AXIN2 SEC22A NFE2L2
WDR45B KPNB1 DLC1 RPLP2 TIGAR KIF5B CCND1 KHDRBS1 GNAS TFDP2 BTG3 AKT3 ITGB1 NPC1 PIK3CA TWSG1 RPL37 RPS21 ZFR RHOA NLN YBX1 FUS ALDH1A1 PDE4D
